GSE125014 6 V 3 ENZALUTAMIDE HUMAN
Homo sapiens, Enrichr library RummaGEO DrugPerturbations 2025

Study: GSE125014
Set type: genes differentially expressed after treatment with a drug or compound
Resource: https://rummageo.com/

Up-regulated or higher (792):
AAGAB, AASDHPPT, ABCA1, ABCD3, ABCE1, ABHD18, ACADSB, ACIN1, ACP3, ACTRT3, ACVR2A, ADAM2, ADAM9, ADAT1, ADI1, ADM, AGBL3, AGL, AGPAT3, AGR2, AIDA, AIMP1, AJUBA, AK9, ALG1,
ALG11, ALG14, ALG5, ALKBH8, AMMECR1, AMOTL1, ANAPC4, ANAPC7, ANKEF1, ANKRD44, AP1G1, AP3M1, AQR, ARHGAP10, ARHGAP29, ARHGAP42, ARHGEF38, ARID4B, ARL15, ARL6IP5, ARMCX5-GPRASP2, ARMH3, ARRDC3, ARTN, ARV1,
ASCC3, ASF1A, ATG10, ATG5, ATMIN, ATOSA, ATP1B1, ATP5IF1, ATP6V1A, ATPAF1, AUP1, AVEN, B3GALNT2, BABAM2, BAG1, BAG5, BCAS2, BCLAF1, BICD1, BLOC1S6, BLZF1, BORCS7, BRCC3, BROX, BZW1,
C11orf58, C13orf46, C1GALT1, C1GALT1C1, C1QTNF3, C2orf76, C3orf62, C5orf15, CAMK2N1, CAPRIN1, CASP6, CCAR1, CCDC149, CCDC47, CCDC66, CCN3, CCNJ, CCT6B, CCZ1B, CD200, CD274, CD46, CDADC1, CDC16, CDC42SE2,
CER1, CERT1, CFAP263, CFAP44, CHD1L, CHD3, CHMP4B, CISD2, CITED2, CLCC1, CLINT1, CLTC, CMTR2, CNOT10, CNOT2, COA7, COBLL1, COG3, COMMD8, COPS4, COX15, COX20, CPNE3, CPPED1, CPSF6,
CPT2, CRNKL1, CROT, CRYZL1, CTR9, CUL2, CWC15, CYP20A1, CYTH3, DCAF13, DCBLD2, DDAH1, DDC, DDX1, DDX19A, DDX20, DDX3X, DDX3Y, DDX43, DDX5, DDX52, DENR, DHX15, DHX29, DHX57,
DIS3, DLGAP3, DNAAF3, DNAJA1, DNAJC15, DNAJC28, DNAJC3, DNMBP, DNTTIP2, DOP1A, DRC9, DSC3, DSEL, DSTN, DTD2, DTNA, DUSP3, DYNLL1, DYNLT1, EBAG9, ECD, EFL1, EFNB2, EFR3B, EGLN1,
EIF1AY, EIF3B, EIF3J, EIF4G2, ELMOD2, ELOA, ELOF1, EML4, EML5, ENOX2, ENTPD7, EPC1, EPC2, EPCAM, EPHA7, EPS8, ERMAP, ERVK3-1, ETV1, EXOC1, EXOC6, EXOG, EXOSC6, EXT1, EYA3,
FAIM, FAM114A2, FAM120AOS, FAM13B, FAM217B, FANCL, FARP1, FASTKD5, FCF1, FEM1C, FERRY3, FIG4, FKBP3, FLVCR1, FMNL3, FMO5, FNBP1L, FOCAD, FOSL2, FPGT, FSAF1, FSD1L, FTSJ3, FUBP1, G3BP1,
GABRB3, GALNT3, GAR1, GASK1B, GBE1, GCC2, GCG, GDAP1, GFM2, GLMN, GLRX2, GLYAT, GLYATL1, GNA14, GNPDA2, GOLGA1, GOLGA8F, GON7, GORAB, GPRIN1, GRIK1, GRIK5, GRSF1, GSPT2, GTF2H1,
GTF2H5, GTF2I, GTF2IRD2B, GTF3C6, GTPBP10, GTPBP4, GUCY1A1, GUF1, H2BC21, H2BC26, HACD3, HDDC2, HDGFL3, HEATR3, HECTD2, HGD, HMGN1, HMGN3, HNRNPH1, HNRNPH2, HNRNPU, HSD17B12, HSD17B4, HTATIP2, IFNAR1,
IFT74, IFT81, ING3, INTS12, INTS6, INTS6L, INTS8, IRAK1, KAT14, KCNH8, KCNN2, KCTD3, KDELR2, KDM5D, KHDC1, KHDRBS3, KIAA1586, KIF16B, KLHL2, KLHL20, KLHL27, KPNA3, KRCC1, KRTAP11-1, KYAT3,
LAMP1, LAMTOR5, LANCL2, LCA5L, LGALS8, LIMA1, LLPH, LMAN2L, LMLN, LPAR6, LRRC31, LRRC59, LRRIQ1, LSG1, LTB4R2, LTN1, LTV1, LYRM2, MACO1, MAF, MAGEA10, MAGEA4, MANEA, MAP2K4, MAP3K7,
MAPK1IP1L, MAPRE2, MARVELD2, MBNL2, MBOAT2, MBTD1, MCCC2, MCL1, MCM3AP, MCM9, MCTP1, MCTS1, MED17, MED7, MESD, METAP2, METTL14, METTL17, MFSD1, MFSD8, MIA3, MICOS10, MINDY3, MIPOL1, MKNK1,
MMACHC, MMP12, MOCS2, MORF4L2, MPG, MPHOSPH10, MRFAP1, MRM2, MRPL1, MRPL15, MRPL32, MRPL50, MSANTD2, MT1G, MTARC1, MTERF1, MTG1, MTHFD2L, MTREX, MYNN, MYRIP, NAA35, NAALADL2, NAT10, NCOA5,
NCOA7, NDUFAF6, NDUFS1, NEDD4, NEDD8, NETO1, NGLY1, NIFK, NIPAL1, NIPAL2, NLGN4Y, NME6, NME7, NMNAT3, NOL11, NOL8, NOL9, NOP56, NRDC, NREP, NRG3, NSF, NT5C2, NT5DC1, NT5DC3,
NTNG2, NUDT9, NUFIP1, NUS1, OCIAD1, OCLN, ODF2L, OMA1, OPRK1, OR10K1, OR2AT4, OR51E2, OR5AS1, ORC4, OSBPL1A, OSBPL9, OTUD3, OTUD7B, P3H2, PABPC5, PACRGL, PAFAH1B1, PAXBP1, PCDH11Y, PCDHB11,
PCDHB5, PCYOX1, PCYT1A, PDCD2, PDE10A, PDE12, PDE3B, PEG3, PEX3, PGBD2, PHAX, PHF20L1, PIGG, PIGM, PIGN, PIGW, PIK3R1, PIK3R3, PIP4K2C, PKIB, PKNOX1, PLCB4, PLGRKT, PLK2, PLPP5,
PMEL, PMS2, PNO1, PNPT1, POLR3B, POLR3C, PON2, PPA2, PPFIA2, PPID, PPP1R21, PPP2R1B, PPP4R1, PPP4R3B, PREPL, PRKACB, PRKAR1B, PRKAR2A, PRKD1, PRKG2, PRMT3, PRMT5, PRP4K, PRPF3, PRPF39,
PSMA1, PSMA4, PSMC6, PSMD12, PSME3, PTPN21, PTPRR, PTTG1IP, PUS7, PYROXD1, QTMAN, QTRT2, RAB3GAP2, RABEPK, RAD50, RANBP3L, RARS2, RASEF, RBBP6, RBM25, RBM26, RBM28, RBM3, RBM34, RBM39,
RBM41, RBM5, RBMXL1, RCHY1, RCOR3, RDH10, RDH11, REEP5, RELCH, RERE, RIMKLA, RIMKLB, RIMS1, RIMS4, RIPK1, RIPOR2, RLN1, RLN2, RMDN1, RNF115, RNF146, RPAP2, RPF2, RPGRIP1L, RRP15,
RRP36, RTCA, RTN1, RWDD3, RXYLT1, SAFB2, SAMD13, SAMD15, SBDS, SCFD1, SCRN3, SDAD1, SEC11C, SEC23B, SEC23IP, SEC31A, SELENBP1, SELENOS, SEMA6A, SEPTIN11, SERAC1, SERINC1, SERINC3, SERPINA2, SESN1,
SETD7, SETMAR, SF1, SF3B1, SFPQ, SGK3, SH3D19, SHLD3, SHPRH, SKIC3, SLC12A2, SLC17A4, SLC19A2, SLC22A10, SLC22A2, SLC22A3, SLC23A1, SLC25A13, SLC25A2, SLC25A46, SLC30A10, SLC30A9, SLC35A5, SLC35E3, SLC35F5,
SLC39A6, SLITRK3, SLTM, SLX4IP, SMAP1, SMARCAD1, SMC5, SMIM10L1, SMIM8, SMPDL3A, SNRK, SNX13, SORBS2, SP8, SPA17, SPAST, SPON2, SPTLC3, SREK1, SRP14, SRP54, SRP72, SRRM1, SRSF1, SRSF10,
SRSF2, SRSF6, SRSF8, SS18, SSBP2, ST7L, STAMBPL1, STRADB, STRBP, STS, STX19, STXBP3, STXBP4, SUCO, SULT1B1, SUPT6H, SV2C, SVIP, SYCP2, TADA2B, TAF13, TAF9B, TANK, TARDBP, TARS3,
TATDN2, TBC1D4, TBCE, TCTN1, TDP2, TDRD3, TENM2, TET2, THAP9, THEM4, THNSL1, THOC1, THRB, TIA1, TIMCC, TIMM17A, TIMM8B, TLL1, TM2D2, TM9SF2, TMCO1, TMEM181, TMEM192, TMEM248, TMEM38B,
TMEM45B, TMPRSS4, TMSB4X, TOR1AIP1, TOX4, TP53RK, TPM1, TPMT, TPP2, TRA2A, TRAPPC6B, TRIP11, TRMT10C, TRMT13, TRMT6, TRPM7, TSLIG1, TSNAX, TSTD2, TTC1, TTC12, TTC27, TTC8, TXLNA, TXNDC9,
U2AF1, UBA3, UBA5, UBE2E3, UBE2J1, UBP1, UBXN8, UCHL3, UEVLD, UFC1, UFL1, UFSP2, UGT2B15, UGT2B4, ULK2, UMAD1, UNC5C, UPF2, USP14, USP15, USP21, USP45, USP9Y, UTP3, UTY,
VAPB, VBP1, VEZT, VPS33A, VPS4B, VPS50, VPS53, WASHC2C, WASHC4, WASHC5, WDCP, WLS, WTAP, WWP2, XPA, YAE1, YWHAB, YY2, ZBED5, ZBED8L, ZBTB24, ZBTB35, ZBTB40, ZC3H14, ZC3H7A,
ZDHHC6, ZFP82, ZFY, ZMPSTE24, ZMYM4, ZMYND11, ZNF117, ZNF124, ZNF132, ZNF141, ZNF181, ZNF189, ZNF195, ZNF207, ZNF253, ZNF256, ZNF260, ZNF28, ZNF320, ZNF326, ZNF33A, ZNF347, ZNF382, ZNF41, ZNF415,
ZNF419, ZNF429, ZNF432, ZNF470, ZNF480, ZNF491, ZNF493, ZNF525, ZNF528, ZNF552, ZNF570, ZNF571, ZNF583, ZNF596, ZNF605, ZNF606, ZNF610, ZNF618, ZNF625, ZNF638, ZNF649, ZNF671, ZNF680, ZNF701, ZNF721,
ZNF75A, ZNF761, ZNF765, ZNF773, ZNF776, ZNF778, ZNF782, ZNF789, ZNF790, ZNF793, ZNF813, ZNF814, ZNF844, ZNF845, ZSCAN30, ZSWIM5, ZZZ3

Down-regulated or lower (1689):
A4GALT ABCA2 ABCC1 ABCC4 ABCC6 ABCG4 ABHD12 ABHD2 ABHD6 ABHD8 ABL1 ACADL ACO2 ACOT2 ACOT8 ACSF2 ACSL4 ACSM3 ACSS1 ACTG1 ACVR1B ACVR2B ADA ADAM11 ADAM23
ADAMTS1 ADAMTS3 ADAMTS7 ADCK2 ADCY7 ADGRA2 ADGRB2 ADGRL2 ADRA1A ADRA2B ADRA2C ADRB2 AFAP1L2 AFF3 AGAP3 AGFG2 AGPAT2 AGRN AGXT AHCY AHDC1 AJM1 AKAP1 AKAP12 AKNA
ALDH1L1 ALDH1L2 ALDH4A1 ALDOC ALG12 ALKBH4 ALKBH7 ALOX15 ALOXE3 AMFR AMOTL2 ANKDD1A ANKH ANKRD13B ANKRD27 ANKRD29 ANKRD9 ANKS1A ANO6 ANTKMT ANXA6 AOC2 AP1M1 AP1M2 AP1S1
APBB1 APH1A APLP1 APOBEC3C APOL1 APOL3 APP AQP3 ARAP3 ARF1 ARF5 ARHGAP35 ARHGEF18 ARHGEF19 ARHGEF25 ARHGEF7 ARL4D ARPC1A ARRB1 ASAP3 ASB13 ASB6 ASIC1 ASMTL ASPH
ASPHD1 ASS1 ASTN2 ATG101 ATG9A ATOH7 ATOSB ATP10A ATP12A ATP2A3 ATP6V0A4 ATP6V0E2 ATP6V1F ATP8B2 ATXN7L3 AURKAIP1 AZGP1 B3GALT4 B4GALNT1 B4GALT2 B4GALT4 B4GAT1 BABAM1 BACC1 BAD
BAHD1 BAK1 BAX BAZ2A BBC3 BBLN BBS2 BCAM BCAR1 BCAS4 BCAT1 BCKDK BCL2L14 BCL3 BCL6 BCL9L BCOR BCORL1 BCR BDH2 BDKRB2 BEAN1 BET1L BICD2 BID
BIRC3 BLVRB BMF BMP7 BMP8B BNIP2 BOK BOLA1 BORCS6 BPGM BPNT1 BRINP1 BRSK2 BSPRY BST2 BTBD2 BTG2 BUB1B-PAK6 C14orf132 C16orf86 C19orf25 C19orf53 C1D C1QL4 C1R
C2orf72 C6orf89 CA8 CABIN1 CACNA1H CACNB3 CALCB CALU CAMK2G CAMKK2 CAMLG CAMSAP3 CAMTA2 CANT1 CAPN13 CAPN15 CARD10 CARD19 CARMIL2 CASTOR1 CATSPERQ CBL CBLN2 CBR1 CBX2
CBX4 CBX7 CCDC107 CCDC169-SOHLH2 CCDC184 CCDC27 CCDC28B CCDC33 CCDC57 CCDC71L CCDC85B CCDC88C CCDC9 CCL2 CCL20 CCL3L1 CCNB1IP1 CD151 CD63 CD74 CD79B CD81 CD8A CDC42BPG CDC42EP1
CDC42EP4 CDIP1 CDIPT CDK18 CDK6 CDKN1C CDKN2A CDON CDPF1 CDR2L CEACAM19 CEBPA CECR2 CEL CELF4 CELSR1 CES1 CES3 CFAP92 CFB CGREF1 CHCHD5 CHCHD6 CHID1 CHLSN
CHMP5 CHPT1 CHRD CHRFAM7A CHST11 CHST14 CHST2 CHST3 CIAO2B CIB2 CISD3 CISH CKMT1A CKMT1B CLASP1 CLASRP CLDN23 CLDN4 CLEC7A CLIC1 CLIP2 CLMB CLSTN1 CLSTN3 CMBL
CMIP CMTM8 CMTR1 CNFN CNN2 CNNM1 CNNM4 CNOT12 CNPPD1 CNTN3 CNTN5 CNTNAP3B CNTNAP4 COASY COL13A1 COL1A1 COL3A1 COL5A1 COL6A2 COL9A3 COLGALT1 COMTD1 COQ8A CORO1B CORO2A
COX4I1 COX6A1 COX6B1 COX7B2 CP CPNE1 CPNE2 CPXM1 CRABP2 CRB3 CREB3L2 CRHR1 CRIP2 CRLF3 CRTAC1 CRTAP CRY2 CRYBG1 CRYBG2 CRYL1 CRYM CSNK1E CSRNP1 CT45A1 CT45A10
CTBP2 CTDSP2 CTNND1 CTSC CTU2 CXCL8 CXorf38 CXorf49B CXXC4 CXXC5 CYB561 CYB5R3 CYFIP1 CYP1A1 CYP2S1 DAB2IP DALRD3 DCDC2 DCHS1 DCTN2 DCXR DDAH2 DDIT4 DDIT4L DDR1
DDTL DEGS1 DEGS2 DENND2B DENND2D DENND3 DENND5A DEPP1 DGAT1 DGCR6L DGKZ DHPS DIPK1C DKKL1 DLL3 DLX1 DLX4 DMAC2 DMKN DNAJB6 DNAJC22 DNAL4 DNPH1 DOC2A DOC2B
DOK1 DOK4 DOK6 DOK7 DPM2 DPP4 DRAM1 DRAP1 DRAXIN DTX4 DUSP15 DUSP2 DUSP4 DUSP5 DUSP9 DVL1 DZIP1 ECE1 ECH1 ECI1 ECSIT EDN2 EEF1AKMT4 EEF1D EEF1G
EEF2 EEIG1 EFEMP1 EFNA2 EFNA5 EFNB1 EFNB3 EGFL7 EGFR EGLN2 EHF EIF2D EIF3D EIF3F EIF3G EIF3K EIF3L EIF4A2 EIF4B ELF3 ELF5 ELFN2 ELOVL1 ELOVL2 ELOVL4
ELOVL7 ELP5 EMID1 EML3 ENHO ENKD1 ENTPD2 ENTREP3 EOLA2 EPAS1 EPB41L1 EPHA2 EPHA3 EPHB3 EPHB4 EPHX1 EPN2 EPN3 EPOP EPOR ERBB3 ERFE ERMP1 ERVMER34-1 ESPN
ESRRA ESYT3 ETHE1 ETNK2 ETV4 EVA1B EVA1C EXOC3L1 EXOC4 EXT2 EXTL3 F12 F2RL1 FAIM2 FAM110A FAM110C FAM131A FAM131C FAM167A FAM171A2 FAM174C FAM234A FAM234B FAM53B FAR2
FASTKD4 FAU FBLN1 FBLN2 FBXO2 FBXO31 FBXO46 FBXW9 FCHO1 FDXR FGD1 FGD3 FGF12 FGF21 FGFR3 FGFR4 FHL2 FIS1 FKBP14 FKBP1A FKBP8 FLII FLNA FLOT1 FLYWCH2
FMNL2 FN1 FOS FOXO4 FOXO6 FOXRED2 FOXS1 FPGS FRS3 FRY FSCN1 FSD1 FUCA2 FUOM FURIN FUT1 FXR1 FXR2 FXYD5 FZD2 FZD4 FZD7 GAD1 GADD45A GADD45B
GALC GALNT14 GALNT15 GANAB GAREM2 GAS2L1 GATA2 GATAD2A GBA3 GBP2 GBP4 GCHFR GDF11 GDF15 GDI1 GFI1 GFOD2 GFPT2 GGACT GGCX GGT1 GGT6 GHDC GIPC1 GIT1
GJB2 GLI2 GLI4 GLIS2 GLRX GLT1D1 GLUL GMPR GNAI1 GNAI2 GNAL GNAO1 GNAZ GNB4 GNB5 GNG13 GNG4 GNL1 GNPTAB GOLT1A GPC1 GPC3 GPC4 GPNMB GPR108
GPR137B GPR153 GPR156 GPR176 GPR37 GPR4 GPRC5B GPRIN2 GPT2 GPX4 GRAMD1A GRHL2 GRIN2C GRK2 GRN GSN GSTA1 GSTM3 GTPBP1 GUCD1 GUCY1B1 H1-0 H1-2 H2BC5 HAGH
HAPLN3 HBE1 HBQ1 HCFC1R1 HCK HCN2 HDAC5 HEBP1 HELZ2 HEPH HES2 HES6 HES7 HILPDA HLA-A HLA-B HLA-C HLA-DMA HLA-DPA1 HLA-DQB2 HLA-DRA HLA-DRB1 HLA-DRB3 HLA-E HLA-F
HMGA1 HMGCS2 HOMER2 HOXA11 HOXA13 HOXC4 HOXC8 HPCAL4 HRCT1 HS3ST3B1 HS6ST1 HSD11B2 HSD17B11 HSD17B4 HSH2D HSPA6 HSPB1 HSPB8 HSPG2 HTRA1 HYLS1 ICAM1 ICAM5 ICOSLG ID3
IER2 IFFO2 IFI27L1 IFI44 IFI6 IFITM1 IFITM2 IFITM3 IGBP1 IGF2 IGF2BP3 IGFBP2 IGFBP3 IGFBP5 IGSF21 IGSF8 IGSF9B IKBKE IL15RA IL22RA1 IL27RA IL32 IL6R IMPDH1 IMPDH2
INAVA ING4 INHBE INPP5J INSR IQGAP2 IQSEC1 IQSEC2 IRF1 IRF2BP1 IRF2BP2 IRF2BPL IRF5 IRF6 ISOC2 ISYNA1 ITGA2 ITGA2B ITGA3 ITGA5 ITGB4 ITGB7 ITM2C ITPK1 ITPKA
ITPKB ITPKC ITPRID2 ITPRIP ITPRIPL2 JADE2 JAK1 JAK3 JAM3 JCAD JPH3 JSRP1 KANK3 KATNB1 KAZALD1 KCNAB2 KCNH3 KCNIP3 KCNJ11 KCNK1 KCNK6 KCNMA1 KCNN1 KCNQ1 KCNQ4
KCNS3 KCTD13 KCTD17 KDELR3 KDM2B KDM4B KIAA0040 KIAA2013 KIF13B KIF3C KIRREL1 KLF13 KLF15 KLF16 KLF7 KLK4 KLRG2 KRABD3 KREMEN1 KREMEN2 KSR1 KYAT1 LAMA5 LAMB1 LAMB3
LAMC3 LAPTM4B LARGE2 LASP1 LCN2 LDAF1 LDHD LDOC1 LEMD2 LENG9 LETMD1 LFNG LGALS1 LGALS3BP LHX6 LIMCH1 LIMD2 LIMK1 LIN7A LIN7B LINGO1 LINGO3 LITAF LLGL1 LMO2
LMO4 LNX1 LOC102724023 LONP1 LONRF3 LPL LPXN LRFN3 LRG1 LRP8 LRRC3 LRRC73 LRRN2 LSM7 LTA4H LTB LTBP1 LTBP3 LY6E LYNX1 LYPD3 LYSMD1 LZTS1 MACROD1 MAFA
MAFF MAFG MAGEA1 MAGED4 MAGEF1 MAGEL2 MAN2B1 MANF MAP2K2 MAP3K10 MAPK13 MAPK8IP1 MAPK8IP2 MAPKAPK3 MARK4 MARVELD3 MAST2 MB MBOAT1 MCAM MCRIP1 MDK MED12L MED16 MED9
MEGF6 MESP1 MEST METRN METRNL METTL25B METTL27 MFGE8 MGAT4B MGAT4D MGAT5 MGLL MGMT MICOS13 MID1IP1 MIEF2 MIIP MISP MIURF MKNK2 MKRN1 MLEC MLF1 MLLT1 MMP11
MMP15 MMP24OS MMP7 MMS19 MOCS1 MON1B MOSPD3 MPG MPND MPP7 MPST MRC2 MRPL10 MRPL13 MRPL41 MRPL43 MRPS18A MRPS24 MRPS34 MSI1 MSN MT2A MTA1 MTCL1 MTIF3
MTSS2 MTX1 MUC1 MVB12A MXRA7 MYADM MYBPC1 MYC MYCL MYG1 MYL6B MYO10 MYO1E MYOM1 MYORG MYRF MZT2A MZT2B NAB2 NAIF1 NALF2 NATD1 NAV1 NBR1 NCOA3
NCS1 NDRG1 NDRG4 NDUFA11 NDUFAF3 NDUFB7 NDUFB9 NDUFV1 NEIL2 NELFB NES NEURL1 NEURL3 NFASC NFATC1 NFATC4 NFKB2 NFKBIA NFKBIE NGEF NGFR NGRN NHLRC4 NHSL3 NINJ1
NIPSNAP1 NKAIN3 NKD1 NKX6-1 NLE1 NLGN1 NLGN2 NLGN4X NME2 NNT NOA1 NOB1 NOD2 NOL4L NOMO1 NOP53 NOTCH1 NOTCH3 NOVA2 NOX5 NPAS1 NPC2 NPM3 NPPC NPW
NPY1R NR1D1 NR1H2 NR2F1 NR4A1 NRXN2 NSG1 NSMF NT5C1A NTHL1 NTN1 NTPCR NUAK1 NUCB1 NUDCD3 NUDT11 NUDT2 NUDT22 NUDT4 NUDT8 NXPH3 NXPH4 OAF OAT OAZ1
OAZ2 OCEL1 OLFM2 OPTN OR1R1 OR3A1 ORMDL3 OSBPL2 OTUB2 OTUD5 OTULINL OVOL1 P2RX2 P2RY2 PACC1 PACSIN1 PACSIN2 PAGE1 PALLD PALM PALM2AKAP2 PAM16 PANK4 PAQR5 PAQR7
PARD6A PARD6G PAX1 PAX9 PCDH1 PCDH18 PCDH9 PCIF1 PCOLCE PCYOX1L PDE1A PDE3A PDE4A PDGFC PDHX PDIA4 PDIA5 PDK2 PDLIM1 PDLIM3 PDZD7 PDZK1IP1 PDZRN3 PEAK1 PER1
PEX14 PEX16 PEX26 PFKFB3 PFKFB4 PFKM PFKP PGAP6 PGF PGM2L1 PHB2 PHF1 PHF11 PHF13 PHF21A PHLDA1 PHLDB3 PI3 PI4KA PIANP PIGR PIGS PIK3R5 PIM3 PIP5KL1
PISD PITPNC1 PITPNM3 PLA2G4A PLA2G7 PLAAT4 PLCD1 PLCD3 PLCH1 PLD2 PLEC PLEK2 PLEKHA6 PLEKHF1 PLEKHG2 PLEKHG3 PLEKHJ1 PLIN3 PLIN4 PLLP PLPP1 PLSCR3 PLXNA1 PLXNB2 PLXND1
PM20D1 PMEL PML PMM1 PNKD PNMA2 PNPLA2 PNPLA6 PODXL PODXL2 POF1B POLD4 POLDIP3 POLGARF POLR1D POLR1E POLR1H POLR2I POLR3D POLRMT POMGNT2 POP7 PPARA PPARGC1B PPIC
PPIE PPM1J PPP1R13L PPP1R16A PPP1R18 PPP1R1B PPP1R26 PPP1R35 PPP1R3B PPP1R9B PPP4R4 PPTC7 PRAG1 PRDM13 PRICKLE1 PRKCSH PRKD2 PROCR PROSER2 PRPH2 PRR12 PRR29 PRR5 PRR7 PRRC2A
PRRC2B PRSS12 PRSS23 PRUNE2 PSCA PSD3 PSME1 PTGES PTGES2 PTGFR PTGR1 PTGS1 PTGS2 PTH1R PTK2B PTP4A3 PTPRF PTPRU PTRH1 PWWP2B PYGL QARS1 QNG1 QPCT QPCTL
QPRT QSOX1 R3HDM4 RAB11FIP1 RAB11FIP4 RAB11FIP5 RAB20 RAB24 RAB31 RAB3A RAB3B RAB6B RAB7B RABAC1 RACK1 RALGDS RAP1GAP RAP1GAP2 RARA RARG RASA4B RASD1 RASD2 RASGRP2 RASL11A
RASSF2 RASSF3 RBFOX2 RBM43 RBP5 RBPMS2 RCN3 RCOR2 REEP2 RELB RELL2 RFLNB RFXANK RGL3 RGMA RGS10 RGS14 RHBDF2 RHBDL2 RHEBL1 RHOB RHOBTB1 RHOF RHOV RIMS3
RIPOR1 RITA1 RNASEH1 RNASEH2A RNASEH2C RNF113A RNF123 RNF157 RNF24 ROM1 RORA RPIA RPL10A RPL13A RPL15 RPL17-C18orf32 RPL18 RPL18A RPL21 RPL26 RPL27A RPL28 RPL3 RPL30 RPL31
RPL32 RPL34 RPL35A RPL37 RPL37A RPL4 RPL5 RPL6 RPL7 RPL7A RPL8 RPLP0 RPLP1 RPS10 RPS12 RPS15 RPS15A RPS16 RPS18 RPS19 RPS19BP1 RPS2 RPS20 RPS21 RPS23
RPS25 RPS27A RPS29 RPS3 RPS4X RPS5 RPS6 RPS7 RPS9 RPSA RPUSD2 RRAS RSL24D1 RTN2 RTN4R RTN4RL1 RTN4RL2 RXRA RXRB RYK S100A14 S100P SAA2 SACK1F SAGE1
SAMD14 SAMD4A SAMD4B SAXO4 SBF1 SBK1 SCAP SCARF2 SCD5 SCN4B SCRN1 SCUBE1 SCUBE3 SCYL1 SDC1 SDC4 SDCBP2 SDF2L1 SDHAF1 SEC14L2 SECTM1 SELENOM SELENOO SELENOW SEMA3F
SEMA3G SEMA4B SEMA6B SEMA6C SENP3 SEPTIN5 SERF2 SERPINB7 SERPINE2 SERPINH1 SERTAD3 SEZ6L2 SFTPA2 SH2D3C SH3BP1 SH3BP4 SH3PXD2A SHANK3 SHARPIN SHC1 SHF SHISA5 SHROOM1 SHROOM2 SHROOM3
SIDT2 SIPA1L3 SIRPA SIX1 SIX4 SLC13A3 SLC16A2 SLC16A3 SLC25A23 SLC25A43 SLC27A1 SLC29A4 SLC2A4 SLC30A3 SLC33A2 SLC35E4 SLC35F3 SLC35G1 SLC38A1 SLC38A3 SLC39A3 SLC39A4 SLC39A7 SLC3A2 SLC41A1
SLC43A1 SLC44A4 SLC45A1 SLC45A3 SLC45A4 SLC4A4 SLC51A SLC52A2 SLC5A1 SLC66A2 SLC6A12 SLC6A6 SLC7A5 SLC7A6OS SLC7A8 SLCO3A1 SLPI SMAGP SMARCD3 SMIM1 SMIM10L2B SMIM29 SMIM3 SMIM45 SMOX
SMTNL2 SNAI1 SNAP47 SNAPC2 SND1 SNPH SNTA1 SNX33 SOD3 SORD SOX13 SOX9 SP6 SPATA13 SPATA2 SPATA2L SPDEF SPHK1 SPINT1 SPIRE2 SPRY1 SPRY2 SPSB1 SPSB2 SPSB3
SPTB SQOR SRCIN1 SREBF1 SRMS SRRM3 SSBP4 SSH3 ST14 ST3GAL1 ST3GAL4 ST3GAL5 ST6GAL1 ST6GALNAC1 ST6GALNAC6 ST8SIA4 STAP2 STARD10 STAT3 STAT5A STEAP3 STK11 STK26 STK32C STOM
STON1 STX10 SUN2 SUSD2 SVEP1 SYDE2 SYNE3 SYNGR1 SYNGR2 SYNGR3 SYNPO SYT12 SYT17 SYT7 TACR2 TACSTD2 TALDO1 TAX1BP3 TBC1D1 TBC1D16 TBC1D25 TBC1D2B TBL1X TBL3 TCAF1
TCEA2 TCEA3 TCERG1L TCF20 TCIM TCP11L1 TDRKH TEAD3 TEAD4 TEF TENT5C TESK2 TEX19 TEX264 TFE3 TFEB TFR2 TGFBR3 THAP11 THAP4 THBS4 THRA THSD7B TICAM1 TIGD5
TIMP2 TIPE1 TIRAP TJP3 TKT TMBIM1 TMCC1 TMCC2 TMCC3 TMED3 TMEM102 TMEM120B TMEM121 TMEM132A TMEM134 TMEM141 TMEM147 TMEM161A TMEM164 TMEM205 TMEM255B TMEM256 TMEM37 TMEM39A TMEM52
TMEM53 TMEM54 TMEM61 TMEM63B TMEM8B TMPRSS13 TMPRSS2 TMPRSS4 TMSB10 TMT1A TMTC1 TMUB1 TNF TNFAIP1 TNFAIP2 TNFRSF18 TNFRSF19 TNFRSF8 TNIP1 TNIP2 TNK2 TNNT1 TNPO2 TNRC18 TNS2
TOB2 TOM1L2 TOMM40L TP53I11 TP53I13 TPM4 TPPP TPRA1 TPRN TPST2 TRAF3IP2 TRAF4 TRAF5 TRAF7 TRAK1 TRAPPC9 TRERF1 TRIM10 TRIM2 TRIM31 TRIM32 TRIM43 TRIM49B TRIM6-TRIM34 TRIP10
TRMT112 TRPC1 TRPM4 TRPT1 TRPV3 TRPV6 TSC22D3 TSC22D4 TSEN34 TSHZ1 TSHZ2 TSKU TSNARE1 TSPAN1 TSPAN14 TSPAN15 TSPAN33 TSPAN4 TSPAN9 TSPO TSTD1 TTC23 TTC6 TTC7B TTPA
TTYH2 TUBB6 TUFM TVP23B TWF2 TXNRD1 TYRO3 UBA52 UBD UBE2H UBE2L6 UBE2O UBE2Z UBL4A UBTD1 UBXN1 UBXN6 UCK2 UGT8 UNC13D UNC45A UNC5A UPB1 UPF1 UPK3A
UQCR11 UQCRHL UQCRQ USB1 USH1G USP2 USP35 UST UXS1 VANGL2 VASH1 VASN VASP VCX VCX2 VCY1B VDAC2 VDR VEGFB VGF VILL VIM VKORC1 VNN1 VNN2
VOPP1 VPS37D VPS39 VPS51 VSIG10L VWA5B2 VWDE WDR24 WDR83 WIPI1 WNK2 WNT10B WNT5A WNT6 WNT7B WNT8B WT1 XAB2 XG XKR9 XPO6 YDJC YIF1A YPEL1 YPEL2
YPEL5 ZBTB12 ZBTB16 ZBTB22 ZBTB45 ZBTB46 ZBTB7B ZC3H12C ZC3H7B ZCCHC24 ZDHHC18 ZDHHC9 ZER1 ZFYVE19 ZMIZ1 ZNF208 ZNF212 ZNF282 ZNF385A ZNF385B ZNF496 ZNF524 ZNF532 ZNF581 ZNF595
ZNF598 ZNF676 ZNF679 ZNF703 ZNF722 ZNF727 ZNF728 ZNF740 ZNFX1 ZNHIT1 ZP3 ZSCAN2 ZSWIM4 ZSWIM9
